Set: 6hr quinidine
Species: Rattus norvegicus
Database: Enrichr library TG GATES 2020
Set type: genes differentially expressed in rat or human cells and tissues after a compound
Resource: https://toxico.nibiohn.go.jp/english/

Genes (154):
Abtb3, Adipor2, Afmid, Akap5, Akr7a3, Aldh1a7, ALDR5, Aqp8, Por, Arih1, Arl8b, Atl2, Bcl9l, Btg2, Ca3, Caprin1, Ccnd1, Ccnd2, Cdca3, Ceacam1, Cep152, Chmp4c, Chtf8, Cish, Cldn25,
Crebrf, Csnk1d, Dcaf13, Dcp2, Ddx3x, Ddx3x-ps1, Dguok, Dnm1l, Dyrk2, Edem1, Eif2b3, Eif4ebp3, Ell2, Enc1, Extl1, Fhip2a, Fkbp5, Fndc3b, Foxa3, Foxo1, Fzd4, Gas5, Gmps, Gnb1, Golm1,
Got1, Gpcpd1, Gpr146, Grtp1, Gskip, Hamp, Hectd1, Hhex, Hsph1, Hycc2, Hyls1, Id2, Il1a, Il1r1, Il33, Ip6k2, Irf2bp2, Itgav, Ivns1abp, Klf15, Klf6, Lamc1, Lgals1, Lgr4, LOC100909928,
LOC102549942, Lpin1, Lrpprc, Lss, Lysmd2, Mak16, Map3k12, Mdm4, Mif, Mtmr7, Myo1b, N4bp2l1, Nedd9, Cbfb, Nlk, Noc2l, Nr0b2, Nr1i2, Nt5e, Nufip2, Onecut2, Osbpl2, P4ha1, Pde4b, Peli2,
Pim3, Pkdcc, Pkp4, Plekha3, Polg2, Poteml2, Ppargc1b, Ppp2r3a, Ppp3r1, Pptc7, Prkacb, Proser2, Prpf4b, Ptbp3, Rad54l2, Rapgef5, Rell1, Rhobtb1, RT1-CE16, Rt1-ec2, S1pr2, Sdc4, Sgk1, Slc16a12, Slc25a15,
Slc29a1, Slc3a1, Slc40a1, Slco1a4, Sltm, Spring1, Strbp, Dst, Sync, Synpo, Tfrc, Tle1, Tmem47, Tp53inp1, Trim36, Trub2, Tsc22d2, Tsr1, Twnk, Vcl, Vgll4, Wasl, Zfp189, Zfp354a, Zfp455l1,
Zfp655, Zfp869, Znrf2, Zranb2
